Gene list: BRD-A75301702_-666_MCF7_6.0_h_10.0_um
Species: Homo sapiens
Database: Harmonizome dataset LINCS L1000 CMAP Signatures of Differentially Expressed Genes for Small Molecules
Set type: small molecule perturbation
Association: gene-small molecule associations by differential expression of gene following small molecule perturbation
Measurement: gene expression by L1000 assay

Increased expression (71):
- CEACAM6 (CEA cell adhesion molecule 6)
- TIMP1 (TIMP metallopeptidase inhibitor 1)
- CRABP2 (cellular retinoic acid binding protein 2)
- FLNA (filamin A)
- FOLR1 (folate receptor alpha)
- ODAM (odontogenic, ameloblast associated)
- TIPARP (TCDD inducible poly(ADP-ribose) polymerase)
- SERPINE2 (serpin family E member 2)
- FASN (fatty acid synthase)
- CST1 (cystatin SN)
- ALCAM (activated leukocyte cell adhesion molecule)
- ANXA3 (annexin A3)
- INSIG1 (insulin induced gene 1)
- APOD (apolipoprotein D)
- DPYD (dihydropyrimidine dehydrogenase)
- AMIGO2 (adhesion molecule with Ig like domain 2)
- ANXA1 (annexin A1)
- BASP1 (brain abundant membrane attached signal protein 1)
- CYP51A1 (cytochrome P450 family 51 subfamily A member 1)
- IGL (immunoglobulin lambda locus)
- CALD1 (caldesmon 1)
- AREG (amphiregulin)
- MGLL (monoglyceride lipase)
- LDOC1 (LDOC1 regulator of NFKB signaling)
- KRT18 (keratin 18)
- VIM (vimentin)
- SLC39A8 (solute carrier family 39 member 8)
- PLK2 (polo like kinase 2)
- TFAP2A (transcription factor AP-2 alpha)
- WARS1 (tryptophanyl-tRNA synthetase 1)
- OSBPL10 (oxysterol binding protein like 10)
- BTG1 (BTG anti-proliferation factor 1)
- FDFT1 (farnesyl-diphosphate farnesyltransferase 1)
- TSC22D3 (TSC22 domain family member 3)
- MMP7 (matrix metallopeptidase 7)
- FDPS (farnesyl diphosphate synthase)
- S100A8 (S100 calcium binding protein A8)
- SLC5A6 (solute carrier family 5 member 6)
- SLC7A11 (solute carrier family 7 member 11)
- ALDH1A1 (aldehyde dehydrogenase 1 family member A1)
- DHCR24 (24-dehydrocholesterol reductase)
- LDLR (low density lipoprotein receptor)
- CYP1B1 (cytochrome P450 family 1 subfamily B member 1)
- EFEMP1 (EGF-like fibulin extracellular matrix protein 1)
- IGFBP6 (insulin like growth factor binding protein 6)
- HMGCR (3-hydroxy-3-methylglutaryl-CoA reductase)
- MAP1B (microtubule associated protein 1B)
- MGP (matrix Gla protein)
- PLCB4 (phospholipase C beta 4)
- FADS1 (fatty acid desaturase 1)
- SCD (stearoyl-CoA desaturase)
- NUPR1 (nuclear protein 1, transcriptional regulator)
- SLPI (secretory leukocyte peptidase inhibitor)
- IFITM1 (interferon induced transmembrane protein 1)
- 1060P11.3
- KRT23 (keratin 23)
- PLAAT4 (phospholipase A and acyltransferase 4)
- CD47 (CD47 molecule)
- SQLE (squalene epoxidase)
- SLC2A6 (solute carrier family 2 member 6)
- SERPINA3 (serpin family A member 3)
- CLDN3 (claudin 3)
- ARHGAP29 (Rho GTPase activating protein 29)
- DDIT4 (DNA damage inducible transcript 4)
- CD24 (CD24 molecule)
- SLC12A2 (solute carrier family 12 member 2)
- GULP1 (GULP PTB domain containing engulfment adaptor 1)
- CYP1A1 (cytochrome P450 family 1 subfamily A member 1)
- HMGCS1 (3-hydroxy-3-methylglutaryl-CoA synthase 1)
- MSMO1 (methylsterol monooxygenase 1)
- DUSP4 (dual specificity phosphatase 4)

Decreased expression (20):
FASTKD5, CXCL12, GALNT12, THAP11, ITM2C, CA12, FBXL12, MAFF, CXCL13, CDC25A, NTRK2, CYCS, TGFBR3, FIS1, SERPINB4, AQP1, RGS1, PRDX2, BTG3, RAB5IF
